# HSF1 KD HUMAN GSE3697 CREEDSID GENE 777 DOWN

Organism: Homo sapiens
Source: ChEA3 benchmark signatures
Content: genes that go down after a single transcription factor is knocked out, knocked down or overexpressed (GEO study)

Genes (370):
ABCC3, ABCG1, ACBD3, ADAMTS3, ADAT1, ADGRG6, ADH5, AHCYL1, AHNAK2, ALDH3A1, ALDH3B1, ALDH9A1, ANKRD11, ANO3, ANOS1, ANPEP, AP3D1, APMAP, APOLD1, ARHGEF40, ARMCX3, ASL, ASPH, ATM, ATP6V1A,
ATRX, B4GALNT1, BACE1, BBOF1, BBS4, BBX, BLVRB, BNIP3, BST2, C1RL, C1S, CAB39, CACNA2D1, CALU, CAND1, CCDC186, CCDC92, CCL2, CCND3, CD151, CD46, CDA, CDC45, CDH11, CEMIP2,
CENPI, CHM, CHPF2, CHSY1, CIB1, CKAP4, CLIC3, CNTNAP1, COL15A1, COL4A4, COPA, COX17, CPA4, CPD, CREB3L2, CRELD1, CRIP1, CRIP2, CRK, CRLF1, CRYAB, CSGALNACT1, CTBS, CYB5R1, CYBRD1,
CYP24A1, DAAM1, DCAF10, DDB2, DDIT4, DENND5B, DET1, DGKA, DHTKD1, DNAJB1, DNAJB4, DNAJB6, DNASE1L1, DSC2, ECE1, EDEM3, EDIL3, EFCAB14, EFHC1, EIF2B2, EIF4A2, EIF4EBP2, EMC9, ENO2, EPAS1,
EPB41L4A, ERGIC2, ERLIN1, ETFB, FAM114A1, FAM20B, FAM222B, FBXO17, FBXW7, FLOT2, FNDC3B, FNIP1, FRYL, FSTL1, GALNT10, GALNT2, GALT, GATC, GCC2, GFPT2, GINS4, GLP2R, GMCL1, GMPR2, GNAI2,
GNPDA1, GOLGA2, GPD2, GPHRB, GPN1, H2BC21, H3C10, H4C3, HACD1, HADHA, HDAC4, HEG1, HELLS, HES1, HFE, HGSNAT, HIPK3, HMGCL, HMOX1, HSF1, HTRA1, ID1, ID2, ID2B, IFNAR1,
IGF2R, IGFBP3, IGFBP4, IL10RB, IL11RA, IL13RA1, IL6, IL6ST, ITGA5, IVNS1ABP, KCNAB2, KCNMB1, KCTD20, KDELR3, KIAA0040, KIF3B, KIRREL1, KITLG, KLF13, KLF6, KLF7, KRCC1, LAMB3, LAMP3, LANCL1,
LEPROT, LIFR, LINC00963, LIPA, LMAN1, LMAN2L, LNPEP, LOXL1, LPIN1, LPP, MAFG, MALL, MAN2A1, MAP3K3, MBTPS2, MCFD2, MDH1, MEGF9, MEOX1, MFN2, MGLL, MLEC, MLLT11, MLXIP, MLYCD,
MORC4, MPHOSPH8, MPZL1, MR1, MRPL34, MSX1, MTCH1, MTMR9, MTRR, MTUS2, MYO1C, MYO9A, NAA15, NBPF20, NCOA3, NEAT1, NETO2, NFIC, NID1, NINJ2, NMRK1, NPTX1, NT5E, NUP210, NUP50,
NXPE3, OLFML2A, OPA3, ORMDL2, OSMR, OXR1, P3H1, P4HA2, P4HTM, PABPN1, PAFAH2, PAPPA, PC, PCDHA1, PCNX4, PCYOX1, PCYOX1L, PCYT1A, PDE3A, PDPK1, PDZD2, PEX6, PGLS, PHACTR4, PHTF2,
PIEZO2, PKIA, PLEKHA1, PLEKHA2, PLEKHB2, PLGRKT, PLOD1, PLSCR4, PMM1, POLA2, POLD4, PPP1CC, PPP1R3C, PRKAG1, PRKAR1A, PRUNE2, PSD3, PSMD13, PTPN14, PVR, PXDN, PXMP2, RAB11FIP2, RABAC1, RAD23A,
RBM41, RIOK3, RNASE4, RNF19A, RNF24, ROR1, RPS6KB1, SCARB2, SCD, SCYL2, SEL1L3, SELENBP1, SEMA3F, SERPINE1, SIDT2, SKAP2, SLC16A7, SLC17A5, SLC1A1, SLC22A4, SLC26A2, SLC35E2B, SLC35G2, SLC38A6, SLC41A3,
SLC67A1, SLCO1C1, SLCO4A1, SMPDL3A, SNRNP27, SORL1, SQOR, SRPRA, SSTR1, ST3GAL1, STIP1, STX2, STX4, STXBP1, SUMO1, SUMO2, SYNPO, SYNRG, SYT11, SZRD1, TBL1X, TCEA2, TCTA, TGFBR3, TGOLN2,
THOC2, THSD4, THY1, TIMM50, TIMP4, TM9SF3, TMBIM6, TMEM11, TMEM230, TMEM259, TMEM260, TMEM45A, TMF1, TNFRSF10D, TRPC4AP, TSPAN4, TST, TTC17, TTC31, TTLL7, UBE2G2, UBE2H, UBXN4, UGGT1, ULBP2,
USE1, VPS28, VPS41, WWC3, YIPF5, YY2, ZBED8, ZBTB38, ZC2HC1A, ZCCHC24, ZDHHC11, ZFY, ZKSCAN1, ZMAT3, ZNF148, ZNF268, ZNF271P, ZNF281, ZNF573, ZNF654
